Organism: Rattus norvegicus
Source: Enrichr library DrugMatrix
Set type: genes differentially expressed in rat or human cells and tissues after a compound
Resource: https://ntp.niehs.nih.gov/drugmatrix/

Up-regulated or higher (297):
Cenatac, Srp68, Tyrobp, Mbd3, Wipf1, C1qc, Dhrs11, Mcm3ap, Npc2, Cyb5a, Fcna, RGD1561181, Mrpl17, Atp13a1, Rsad2, Cdca8, Rtl8a, Map2k5, Gga3, Ndufb8, Dpp7, Usp3, Chd3, Prpf3, Atg101,
Pnrc2, Timm13, Prpf6, S100a9, Hbs1l, Notch2, Gda, Bms1, Hmox1, Rapsn, LOC100912041, Cabin1, Atp5mc3, Degs1, Ipo7, Rasa3, Lig1, Vps9d1, Rmnd5a, Deaf1, Ndufa5, Tnip1, Cln6, Nsun2, Smco4,
Tmem50a, Gstt3, Ptpn7, Trnt1, Rassf5, Lgals3bp, Itm2c, Ostf1, Tprg1l, Polr1h, Kansl2, Actl6a, Ube2z, Rpl21, Ddi2, Fcgr3a, Dhrs1, Pmvk, Tpm2, Rpl39, Gnb1, Ndufb11, Ints14, Ccdc47, Ptp4a3,
Rhog, Arhgdib, RT1-Da, Snx3, Bcas2, Flna, Rraga, Adam15, Tns1, Apoa1, Baz1b, Adprs, Tst, Tmem14c, Bsg, Ubl4a, Psmb10, Cnpy3, Samm50, Adgre5, Atg16l1, Sparc, Dctpp1, Pld2, Bacc1,
Ap2m1, Ubqln4, Ccni, Pan3, Srsf5, Ppa1, Mat2b, Brpf1, Cog2, Gstp1, Srd5a3, Hal, Slc35b2, Numa1, Arl5c, Ube2b, Tle5, Rnpep, Ctdsp1, Pik3cd, Fbxw11, Zfp414, Psmd11, Mrps5, Cavin3,
Acsl4, Gar1, Eif2s1, Taldo1, Spic, S100a4, Lcp1, Msl2, Dapk1, Atp1a3, Traf3ip3, Cndp1, Ldha, Shisa5, Pitpnb, Bloc1s2, Alas2, Coa5, Sae1, Serp1, Dnase1l3, Psmc4, Vcam1, Mrpl28, Septin1,
Ubqln1, Adamtsl2, Syk, Prps1, Tmpo, Alpk3, Furin, Dmac1, Pbx2, Erp29, Numb, Mtarc2, Tcp1, Pnp, Sdhb, Txnip, Bnip3l, Git2, Vps29, Zfp36l2, Sdf2l1, Puf60, Rpl12, Spc24, Katnbl1,
Rpl10, Rab11a, Hipk1, Exoc3l4, Orm1, Hip1r, Map4k3, Stat2, Ddx27, Cox14, Fdx2, Larp7, Slc7a7, Tarbp2, ARD1, Slc6a18, Cops4, Tubb4b, Rarres2, Naxe, Htra1, Cops9, Cyb561a3, Arap1, Stmp1,
Zeb1, Lyar, LOC100125365, Rgr, Psmb7, Atp6v1c1, Tmem256, Sft2d1, Eif5, Rhoc, Gsta2, Lrp1, Rps6, Spcs3, Ptpro, Thpol1, Med25, Lrba, RGD1563521, Stk10, Akr1a1, Ndufs7, Pxmp4, Cox7a2l, Dennd4b,
Ptgds, Kel, Tmem223, Ccdc22, Nedd8, Psmb3, Anapc5, Rrp7a, Thoc5, Kat2b, Rai14, Prg2, Ubr4, Usp5, Wbp2, Psme1, Sf3b2, Mrpl32, Rexo2, Id3, Rps19, Minpp1, Ucp2, Gss, LOC685548,
Mrfap1, Nap1l4, Entpd4, Fmnl1, Rnf10, Sar1b, Ppp1r18, Xpo7, Vps36, Tln1, Ypel3, Lamtor1, Hspa8, Bzw1, Plcg1, Kntc1, Prf1, Cpeb4, Polr2c, Lsp1, Mkrn1, Trrap, Usp38, Plac8, Nsmaf,
Eif3g, Manbal, Fam98a, Yrdc, Gphn, Cd40, Fcf1, Psmd3, Kifc1, Cnp, Tbc1d2b, Trim28, Prr14l, Npm1, Nedd4, Dus1l, Glmp, Anp32e, Rheb, Cc2d1b, Hmgb2, Pip4p1

Down-regulated or lower (303):
Acta2, Adora3, Adsl, Aif1, Akap17a, Akt1, Alox15, Amfr, Ankrd13c, Arf4, Arhgap4, Arl2bp, Arl6ip5, Arl8b, Arpc1b, Atp2b1, Atp5f1a, Atp5f1c, Atp5mc1, Atp5mc2, Atp5mf, Atp5po, B3GNT1, Bach1, Bcap31,
Brk1, Btf3, Bud31, Bzw2, C1h9orf40, C1qb, C1qbp, Ca2, Calm2, Cblb, Ccl6, Ccnt2, Ccz1, Cd37, Cd53, Cd74, Cdc42, Cdc50a, Cdca4, Cdh1, Cdk11bl1, Cfap20, Cfl1, Chchd3, Chd4,
Chmp5, Chordc1, Chst10, Churc1, Ciao2b, Cic, Clec4a3, Clta, Cltc, Cnn2, Cops2, Cox7b, Cr1l, Csrp1, Cxcl12, Cxxc5, Dazap1, Ddx39a, Ddx42, Ddx6, Dhx38, Dnaja2, Dnajc8, Dnajc9, Dstn,
Dusp7, Dync1i2, Dyrk2, Ece1, Eef1b2, Eef1g, Eif3h, Eif5b-ps1, Ewsr1, Fam117a, Fam120a, Fam193b, Fam89b, Fcgrt, Fcmr, Fth1, Fyttd1, Gabarap, Gdi2, Glod5, Glul, Gmfg, H2az2, HIAT1, Hk1,
Hmbs, Hmga2, Hmgb1, Hmgn1, Hnrnpk, Hrg, Hspa5, Hspe1, Ibsp, Id2, Ifngr1, Ikzf5, Il18, Inhbe, Irf2bpl, Irf7, Jagn1, Jchain, Jmjd1c, Kank1, Kmt2c, Krcc1, Lamtor2, Laptm5, Ldhal1,
Limd2, LOC120102456, LOC690109, Lsm14a, Lsm5, Ltap1, Lyl1, Lypla2, Lyz2, Macroh2a1, Manf, Marcks, Mdh2, Med24, Memo1, Mfge8, Mgp, Mier1, Mif, Mki67, Mmp14, Mmp2, MOBKL2B, Morc3, Mrpl27,
Mrpl41, Mrps35, Mta2, Mthfd2, Mxd4, Myo9b, Nap1l1, Ndfip1, Ndufa3, Ndufv2, Nek9, Nfe2, Nifk, Ninj1, Nlgn2, Nme2, Nop53, Nptxr, Os9, Pabir1, Pacc1, Park7, Pcbp1, Pck2, Pdia3,
Pecr, Pgk1, Pon2, Popdc2, Ppp1r9b, Ppp2cb, Pqbp1, Prpf38b, Prph, Prr13, Psenen, Psma4, Psma5, Psmb4, Psmc2, Psmd2, Psme2, Ptpn11, Ptpn6, Pts, Qki, Rab5if, Rack1, Raly, Ran,
Rbbp7, Rbis, Rbm3, Rbm39, Rere, Rfc1, Rilpl2, Rnase4, Rnasek, Rnaset2, Rnf130, Rpia, Rpl10a, Rpl13a, Rpl23, Rpl29, Rpl32, Rpl35a, Rpl6, Rpp14, Rps17, Rps20, Rps3a, Rps5, Rps7-ps20,
Rps8, Rpsa, Rreb1, Rrm1, RT1-DMb, Scn4a, Sdcbp, Sdf4, Secisbp2l, Selenof, Selenoh, Selenow, Sert1, Sh3bgrl3, Slc30a9, Slc40a1, Smap2, Smox, Snrnp27, Snrpb, Snrpel1, Snw1, Sod1, Son, Spop,
Srrm2, Ss18, Ssr2, Stard7, Stmn1, Sypl1, Syvn1, Tacc3, Tacr1, Tagln, Tagln2, Tceal8, Tcf4, Tcf7, Tcp11l2, Tfrc, Tgoln2, Tmcc2, Tmed2, Tmod1, Top1, Tpm4, Tpt1, Trappc13, Trim5,
Tsc22d4, Uba2, Ube2j2, Ubl3, Uhrf2, Uqcrh, Usp14, Usp33, Usp7, Vdac2, Vdac3, Vegfa, Vim, Vps51, Vrk3, Vsir, Wdr1, Wdr83os, Wsb2, Xpo1, Ybx1, Ybx3, Ywhah, Zc3h15-ps3, Zdhhc20,
Zfand6, Zfp36l1, Zfp638

Gene set: Acyclovir-980 mg/kg in Saline-Rat-Spleen-3d
